CPC013 VCAP 24H-geldanamycin-10.0
Homo sapiens, Enrichr library LINCS L1000 Chem Pert

Set type: genes differentially expressed after treatment with a drug or compound
Resource: https://clue.io/

Up-regulated or higher (53):
ULK2, ZNF586, CCDC25, APPBP2, C2orf72, TP53, ARMH3, CACTIN, CEP164, DENR, PLCB3, STK10, BLOC1S1, AGXT, AAGAB, CREB3L1, GAA, HSPH1, BTK, ALDH6A1, KAT6A, CD8B, DLAT, EPRS1, AKT1,
GRM1, SCP2, HRC, TOP2A, CENPC, DPM3, PPP1R17, FASTKD2, ATAT1, IKBKB, BRD4, CLPP, CRYZ, WBP1L, MELK, ACTB, COL5A3, CREBBP, IQGAP1, CRY2, CD55, CCHCR1, CD7, AP3S2, EVA1B,
IGHM, CGREF1, KYAT3

Down-regulated or lower (59):
- AGK (acylglycerol kinase)
- AMD1 (adenosylmethionine decarboxylase 1)
- ATXN1 (ataxin 1)
- BDH2 (3-hydroxybutyrate dehydrogenase 2)
- C7 (complement C7)
- CALU (calumenin)
- CASP1 (caspase 1)
- CAT (catalase)
- CBFA2T2 (CBFA2/RUNX1 partner transcriptional co-repressor 2)
- CD24 (CD24 molecule)
- CHMP6 (charged multivesicular body protein 6)
- CLCNKB (chloride voltage-gated channel Kb)
- CNMD (chondromodulin)
- CNOT4 (CCR4-NOT transcription complex subunit 4)
- COPZ1 (coat protein complex I subunit zeta 1)
- DUSP3 (dual specificity phosphatase 3)
- EP400 (E1A binding protein p400)
- FOLH1 (folate hydrolase 1)
- FXYD3 (FXYD domain containing ion transport regulator 3)
- GABRG2 (gamma-aminobutyric acid type A receptor subunit gamma2)
- GFAP (glial fibrillary acidic protein)
- GM2A (ganglioside GM2 activator)
- GUCY1A2 (guanylate cyclase 1 soluble subunit alpha 2)
- H2AC6 (H2A clustered histone 6)
- HTR2C (5-hydroxytryptamine receptor 2C)
- IBTK (inhibitor of Bruton tyrosine kinase)
- IFNGR1 (interferon gamma receptor 1)
- IFT81 (intraflagellar transport 81)
- IKBKE (inhibitor of nuclear factor kappa B kinase subunit epsilon)
- INHBE (inhibin subunit beta E)
- IQCH (IQ motif containing H)
- ITGB5 (integrin subunit beta 5)
- KIAA0509
- LAMB4 (laminin subunit beta 4)
- MAB21L1 (mab-21 like 1)
- MYL9 (myosin light chain 9)
- NALF2 (NALCN channel auxiliary factor 2)
- NOX4 (NADPH oxidase 4)
- NR2E3 (nuclear receptor subfamily 2 group E member 3)
- NRCAM (neuronal cell adhesion molecule)
- NRXN2 (neurexin 2)
- POLR1HASP (POLR1H antisense, pseudogene)
- PPIA (peptidylprolyl isomerase A)
- PRDM5 (PR/SET domain 5)
- PRKCI (protein kinase C iota)
- PVR (PVR cell adhesion molecule)
- SHTN1 (shootin 1)
- SKIC2 (SKI2 subunit of superkiller complex)
- TENT4A (terminal nucleotidyltransferase 4A)
- TLR5 (toll like receptor 5)
- ZFAND5 (zinc finger AN1-type containing 5)
- ZNF839 (zinc finger protein 839)
- ZNF84 (zinc finger protein 84)
- ZNHIT1 (zinc finger HIT-type containing 1)
- ZP2 (zona pellucida glycoprotein 2)
- ZPBP (zona pellucida binding protein)
- ZRSR2 (zinc finger CCCH-type, RNA binding motif and serine/arginine rich 2)
- ZSCAN12 (zinc finger and SCAN domain containing 12)
- ZYX (zyxin)
